# BRD-K15567136_-666_HEPG2_6.0_h_10.0_um

Organism: Homo sapiens
Source: Harmonizome dataset LINCS L1000 CMAP Signatures of Differentially Expressed Genes for Small Molecules
Set type: small molecule perturbation
Association: gene-small molecule associations by differential expression of gene following small molecule perturbation
Measurement: gene expression by L1000 assay

Increased expression (35):
1060P11.3, SAT1, FUCA1, POSTN, PLAT, NR4A3, SMAD3, AKR1C3, KAT6B, LMO3, CCL5, FOSL1, IER3, HOPX, GALC, ARID4B, DUSP5, EGR1, AKR1B1, IRAG2, CNN1, SERPINE1, PLAU, RFC5, RAB4A,
HPGD, BTG3, RARRES1, NXN, ATF3, SLC2A5, DAPK1, TIMP3, RGS1, DLC1

Decreased expression (27):
ASS1 BEX1 BMP4 BRCA1 C6orf62 CDC20 CFB CPS1 DPYD FCER1A FRZB GCH1 GPER1 LGALS3BP LGR5 MAGEA3 MAPKAPK3 NPY1R NUSAP1 PCSK1 PDLIM1 RTN1 SERPINA1 STAB1 SYBU
TRIM2 ZC3H4
